BB-17-GC12_1uM
Homo sapiens, Harmonizome dataset NIBR DRUG-seq U2OS MoA Box Gene Expression Profiles

Dose=1uM, Tributyl-{4-[(R)-2-(N'',N''''-dicyclohexyl-guanidino)-3-naphthalen-2-yl-propionylamino]-benzyl}-phosphonium, BDKRB2 antagonist targeting BDKRB2 (Novartis, 6604943)

Link: https://pubchem.ncbi.nlm.nih.gov/compound/6604943
Set type: drug perturbation
Association: gene-drug perturbation associations by differential expression of gene following drug perturbation
Measurement: gene expression by RNA-seq

Increased expression (2):
- RNASEK (ribonuclease K)
- IFI27L2 (interferon alpha inducible protein 27 like 2)
